# Ripasudil

Organism: Homo sapiens
Source: Harmonizome dataset DeepCoverMOA Drug Mechanisms of Action
Set type: drug perturbation
Association: gene-small molecule associations by differential expression of gene following small molecule perturbation
Measurement: protein expression by mass spectrometry

High expression (100):
- KLHL23 (kelch like family member 23)
- PIP (prolactin induced protein)
- H3C1 (H3 clustered histone 1)
- ADAM19 (ADAM metallopeptidase domain 19)
- BCL6 (BCL6 transcription repressor)
- ALPK3 (alpha kinase 3)
- DUSP6 (dual specificity phosphatase 6)
- METRN (meteorin, glial cell differentiation regulator)
- SENP7 (SUMO specific peptidase 7)
- GATA2 (GATA binding protein 2)
- TOR1AIP2 (torsin 1A interacting protein 2)
- MCOLN2 (mucolipin TRP cation channel 2)
- ODF2L (outer dense fiber of sperm tails 2 like)
- PROS1 (protein S)
- RFXAP (regulatory factor X associated protein)
- DENND5B (DENN domain containing 5B)
- ABHD11 (abhydrolase domain containing 11)
- MAP3K1 (mitogen-activated protein kinase kinase kinase 1)
- PRSS12 (serine protease 12)
- AP5S1 (adaptor related protein complex 5 subunit sigma 1)
- FOXC1 (forkhead box C1)
- CYP1A1 (cytochrome P450 family 1 subfamily A member 1)
- AASDH (aminoadipate-semialdehyde dehydrogenase)
- LINS1 (lines homolog 1)
- VSNL1 (visinin like 1)
- RNPEPL1 (arginyl aminopeptidase like 1)
- NR4A2 (nuclear receptor subfamily 4 group A member 2)
- UBE2A (ubiquitin conjugating enzyme E2 A)
- MAGEA2 (MAGE family member A2)
- EIF5A2 (eukaryotic translation initiation factor 5A2)
- TP53 (tumor protein p53)
- ZER1 (zyg-11 related cell cycle regulator)
- SMTN (smoothelin)
- COMMD6 (COMM domain containing 6)
- AZGP1 (alpha-2-glycoprotein 1, zinc-binding)
- ZFHX4 (zinc finger homeobox 4)
- IFIH1 (interferon induced with helicase C domain 1)
- TMEM94 (transmembrane protein 94)
- CDC25A (cell division cycle 25A)
- EHF (ETS homologous factor)
- DEDD (death effector domain containing)
- FCHSD2 (FCH and double SH3 domains 2)
- STAB1 (stabilin 1)
- TEN1 (TEN1 subunit of CST complex)
- SESTD1 (SEC14 and spectrin domain containing 1)
- WDR54 (WD repeat domain 54)
- PIGA (phosphatidylinositol glycan anchor biosynthesis class A)
- MPV17 (mitochondrial inner membrane protein MPV17)
- TGFB1I1 (transforming growth factor beta 1 induced transcript 1)
- NFU1 (NFU1 iron-sulfur cluster scaffold)
- SEMA6B (semaphorin 6B)
- RBL2 (RB transcriptional corepressor like 2)
- ZNF672 (zinc finger protein 672)
- TET2 (tet methylcytosine dioxygenase 2)
- ZNF320 (zinc finger protein 320)
- INPP5E (inositol polyphosphate-5-phosphatase E)
- H1-6 (H1.6 linker histone, cluster member)
- FCHO1 (FCH and mu domain containing endocytic adaptor 1)
- ERBB3 (erb-b2 receptor tyrosine kinase 3)
- MORC4 (MORC family CW-type zinc finger 4)
- FAM117B (family with sequence similarity 117 member B)
- PKN3 (protein kinase N3)
- TIAM1 (TIAM Rac1 associated GEF 1)
- PDE7A (phosphodiesterase 7A)
- SLC16A6 (solute carrier family 16 member 6)
- NAA38 (N-alpha-acetyltransferase 38, NatC auxiliary subunit)
- NR1D1 (nuclear receptor subfamily 1 group D member 1)
- PFKFB1 (6-phosphofructo-2-kinase/fructose-2,6-biphosphatase 1)
- CAMK4 (calcium/calmodulin dependent protein kinase IV)
- PDCD4 (programmed cell death 4)
- MDM2 (MDM2 proto-oncogene)
- ACTL8 (actin like 8)
- ABITRAM (actin binding transcription modulator)
- AXIN2 (axin 2)
- CNTNAP3 (contactin associated protein family member 3)
- CMC4 (C-X9-C motif containing 4)
- AMOT (angiomotin)
- ARL16 (ARF like GTPase 16)
- LANCL3 (LanC like family member 3)
- RPS26 (ribosomal protein S26)
- NRIP1 (nuclear receptor interacting protein 1)
- TTC12 (tetratricopeptide repeat domain 12)
- VCAN (versican)
- ZSCAN31 (zinc finger and SCAN domain containing 31)
- GATD1 (glutamine amidotransferase class 1 domain containing 1)
- RNF141 (ring finger protein 141)
- PSRC1 (proline and serine rich coiled-coil 1)
- ALKBH7 (alkB homolog 7, RNA demethylase)
- CCDC14 (coiled-coil domain containing 14)
- TEX9 (testis expressed 9)
- ZC3H14 (zinc finger CCCH-type containing 14)
- CDKN1A (cyclin dependent kinase inhibitor 1A)
- BRMS1L (BRMS1 like transcriptional repressor)
- GSKIP (GSK3B interacting protein)
- LIX1L (limb and CNS expressed 1 like)
- DNAAF9 (dynein axonemal assembly factor 9)
- METAP2 (methionyl aminopeptidase 2)
- ARHGEF39 (Rho guanine nucleotide exchange factor 39)
- PTPRD (protein tyrosine phosphatase receptor type D)
- RFLNB (refilin B)

Low expression (99):
JUN, OBSL1, CCN1, F3, CPA4, SHANK2, HSPA12B, CHST3, RIPK4, SEMA7A, BHLHA15, BAIAP2, SERPINB8, KMT2C, MAFF, TUFT1, SERPINE1, CRIM1, VSIR, DCBLD1, TIMM10B, PRKCH, STC2, MOSPD1, BCAR3,
ZNF776, ANGPTL4, LAMB3, FHL2, AXL, CCNE1, PPP1R11, TNFRSF12A, MAST1, TIGD5, TM7SF3, SLC23A2, PLD6, TACSTD2, SNAP91, PIP5K1A, MSMO1, CYP51A1, FLII, PDZD11, PLEKHA3, CCDC73, SYDE1, HEXA, SAPCD2,
CCN2, ABCB4, MT2A, HRH1, ZNF775, FOSL2, EPHA2, EYS, RHBDF1, MPRIP, SDC4, KPNA5, TIMP2, SPRED2, INHBA, ANO8, COQ4, LENG9, SLC7A5, PAWR, TNFRSF10B, MYOM3, FN1, MAFG, SLC38A2,
MEST, PTBP1, TM2D3, JUND, DAAM1, ZBTB49, PDLIM2, TIMP1, DKK1, FERRY3, SPHK2, CRYBG2, C12orf60, LDLR, FOSL1, PLEKHA4, TRIM16, GGACT, CNN3, FAM219A, FGB, IRS2, ARPP19, COA4

Link: https://pubchem.ncbi.nlm.nih.gov/compound/9863672
